Striatum Protein Module pM39 (Orangered4) PMID26900923
Homo sapiens, Enrichr library HDSigDB Human 2021

Study: PMID:26900923
Set type: gene signatures collected for Huntington's disease research
Resource: https://www.hdinhd.org/

Genes (59):
- AHSA2P (activator of HSP90 ATPase homolog 2, pseudogene)
- APBA1 (amyloid beta precursor protein binding family A member 1)
- ARHGEF9 (Cdc42 guanine nucleotide exchange factor 9)
- ARPC1B (actin related protein 2/3 complex subunit 1B)
- ATP9A (ATPase phospholipid transporting 9A)
- CAST (calpastatin)
- CDC50A (cell division cycle 50 P4-ATPase accessory subunit A)
- CHDH (choline dehydrogenase)
- CKAP4 (cytoskeleton associated protein 4)
- COMMD8 (COMM domain containing 8)
- COPB2 (coat protein complex I subunit beta 2)
- COPG1 (coat protein complex I subunit gamma 1)
- CTPS2 (CTP synthase 2)
- DCLK2 (doublecortin like kinase 2)
- DDX5 (DEAD-box helicase 5)
- EIF3B (eukaryotic translation initiation factor 3 subunit B)
- ELP2 (elongator acetyltransferase complex subunit 2)
- ENTPD2 (ectonucleoside triphosphate diphosphohydrolase 2)
- FARSB (phenylalanyl-tRNA synthetase subunit beta)
- FRMD5 (FERM domain containing 5)
- GABRA1 (gamma-aminobutyric acid type A receptor subunit alpha1)
- GCN1 (GCN1 activator of EIF2AK4)
- GEMIN5 (gem nuclear organelle associated protein 5)
- GGT7 (gamma-glutamyltransferase 7)
- GLYR1 (glyoxylate reductase 1 homolog)
- IFT80 (intraflagellar transport 80)
- KIAA1549 (KIAA1549)
- M6PR (mannose-6-phosphate receptor, cation dependent)
- MAPDA (N6-Methyl-AMP deaminase)
- MAPK3 (mitogen-activated protein kinase 3)
- MYO1C (myosin IC)
- NCAM2 (neural cell adhesion molecule 2)
- NT5C3B (5'-nucleotidase, cytosolic IIIB)
- OS9 (OS9 endoplasmic reticulum lectin)
- PELP1 (proline, glutamate and leucine rich protein 1)
- PGD (phosphogluconate dehydrogenase)
- PREPL (prolyl endopeptidase like)
- PSMB1 (proteasome 20S subunit beta 1)
- PSMB6 (proteasome 20S subunit beta 6)
- PYGM (glycogen phosphorylase, muscle associated)
- RANBP6 (RAN binding protein 6)
- RBM39 (RNA binding motif protein 39)
- RIMS2 (regulating synaptic membrane exocytosis 2)
- RNF14 (ring finger protein 14)
- SCFD2 (sec1 family domain containing 2)
- SIRPA (signal regulatory protein alpha)
- SIRPB1 (signal regulatory protein beta 1)
- SIRPG (signal regulatory protein gamma)
- SOS2 (SOS Ras/Rho guanine nucleotide exchange factor 2)
- TBCD (tubulin folding cofactor D)
- TRIM28 (tripartite motif containing 28)
- USP30 (ubiquitin specific peptidase 30)
- VARS1 (valyl-tRNA synthetase 1)
- VPS33B (VPS33B late endosome and lysosome associated)
- VPS41 (VPS41 subunit of HOPS complex)
- WDFY2 (WD repeat and FYVE domain containing 2)
- WDR91 (WD repeat domain 91)
- YBX1 (Y-box binding protein 1)
- ZZEF1 (zinc finger ZZ-type and EF-hand domain containing 1)
